Organism: Homo sapiens
Source: Enrichr library LINCS L1000 Chem Pert
Set type: genes differentially expressed after treatment with a drug or compound
Resource: https://clue.io/

Up-regulated or higher (171):
ADCY2, AASS, COPZ2, ANP32A, GABRB3, HEMK1, SMC1A, FBXL12, LOXL3, CCND2, CERS4, LMO4, LAP3, TBC1D1, ARHGEF3, PTK2B, ATXN10, CD47, ART1, SLC30A10, EMC7, AK2, PPCDC, CEP76, PAX4,
AIRIM, NOTCH1, CARMIL1, HLF, AGO2, NPTN, MNAT1, RFX1, SMNDC1, RPA1, C5, ARIH1, CACNG4, H2BC4, PRKAG2, P4HA2, BIN2, CCR9, UGCG, RAD50, HOMER2, ADRA2A, C1orf116, CBLL1, RNGTT,
CCDC59, EZH2, DCAF10, SLC22A1, AKR1B1, CYTH1, NOS3, BCL7C, HIGD2A, H4C4, ATP2B1, ATXN2L, CDKN2D, PLXNA1, PLSCR2, NR0B2, ABCA6, RNASEH2A, ADAM11, GTF2H2B, RGS5, UBE2C, DYRK2, CLN8, FERRY3,
JPT2, SLC29A1, DUSP5, NPHP1, NPM1, ARHGAP33, CDKN1C, CFH, AQP1, HSD17B11, KIF5C, FOXC2, TAF1A, DHRS7, PAGR1, AMDHD2, GPR107, ASRGL1, CYP51A1, UTP14A, ZNF10, BAP1, NPHP4, FLJ42627, BTF3P11,
CEP72, CHD8, ADRA2B, DGCR11, RREB1, AP2S1, ADH5, AURKA, CAPN10, SOX11, PPIL2, ALDH1L1, GK2, IFNA2, PWP1, NPTX1, CCL25, EDA2R, EIF1AX, PRCP, RIMS2, FZD3, EPOR, ATP1A1, EIF4EBP2,
PPP1R14B, CACNG5, CPD, POLR1C, PHKB, BATF, CST8, TCERG1, ABCA5, LSM14A, NR0B1, C11orf71, ESR1, DSG2, FAM174C, PRX, PPP1CA, DTNA, HNF4G, DPYSL3, HYMAI, ICOS, NQO2, PLCE1, LMCD1,
DCUN1D4, EN1, ATP2B3, ARID5B, TCP10L3, INKA2, ARHGAP35, EI24, UBQLN2, RFPL2, ODR4, NPEPL1, NOSIP, IVNS1ABP, ATP11A, SYK, GPR22, XBP1, PLXDC1, CLDN7, SZRD1

Down-regulated or lower (77):
CD207, EGFR, ETHE1, ELMO1, CTNNA1, DCK, COL4A6, DNAH3, BACE2, DAXX, AAGAB, H2BC8, AAMDC, FGFR3, ABCF3, CS, COL5A1, CENPC, API5, KAZN, POP4, RPN1, XPNPEP3, DENR, CYP1A1,
DPP4, ABHD6, ACSL5, CIC, ALAS1, CASK, LSR, GFI1B, SMARCA4, DCAF7, HSPH1, LINC01565, ATP5MG, RADX, PTK2, CHEK2, OXCT1, ADAM17, DBR1, DNPH1, PUF60, CLCN4, ARL3, SUGCT, ADCK2,
ASB1, RUVBL1, EML3, NGRN, COPB2, ATP5MJ, IL12A, EFNA1, DHRS2, NFE2L2, ENOPH1, KIFBP, STX4, EFR3B, STAT5B, MYL9, BEX4, ACOT7, ZDHHC6, KIF14, HROB, MELK, CNTLN, C2orf68, TFDP1,
EBP, EPHB1

Gene set: CPC012 A375 6H-BRD-K01614657-10.0
